GLB1L3
Homo sapiens, CM4AI KOLF21J CRISPRi Gene Perturbation Atlas, Harmonizome

Up-regulated genes (232):
PHACTR3, SEPTIN1, C10orf53, SIGLECL1, OTOA, AGR2, INHBC, ACER1, SZT2, TSPAN1, RSPO1, GATA4, RHAG, UPB1, IRAG2, CALHM3, SRPK3, SLF1, CPTP, IMPG2, DNAI7, LHB, PLPP1, GATA1, ZIC4,
PECAM1, CLIP2, PCDHA2, OR13C3, PCDHGB3, CD72, CD8A, PLGLB1, ACE2, AGGF1, H4C5, DEFB124, OAS1, NR2F1, NOTCH1, ALDH3A1, VAX1, DZANK1, TAF9B, EMX2, ELOA2, UPRT, FOLR3, CRYGA, OR2L5,
CIMAP2, FABP12, FOXD2, EIF2S3B, NYX, APOL1, TNFRSF4, OR6F1, RPN2, RLBP1, UGT1A4, CEACAM21, ADGRG4, PKD2L1, CTSW, ITGBL1, ACTL10, TSPAN19, TLR7, ADGRE1, ABCG5, KCNJ1, WDFY2, FTCD, LOC107986837,
BRD9, CTSS, WFDC5, HRG, FAM153A, SPP2, SGCA, HOATZ, TNR, CPT1C, SULT1A4, MAVS, TBX20, KLK12, TGM6, PROP1, RANBP3L, MS4A10, DMRT1, FBXL5, UGT2B17, GPX3, PCARE, ARMS2, KCNJ18,
PLPP4, SAA1, TEX51, PTPRR, EPS8L3, SCGN, MAB21L3, PNMA2, GLIS3, ZNF586, PHETA2, LY6K, NQO1, TNFRSF9, STEAP4, OOSP1, SLC28A2, S100A3, MED16, EWSR1, TBC1D28, SRL, ANXA2R, TPH1, POU6F1,
KRTAP10-4, PSCA, TIGIT, SCIMP, PATE4, ASPM, ACTL8, KL, ACTRT1, KAZALD1, TARM1, BPI, LOC124900192, NEK7, GJA5, SI, ZNF366, BTG4, MYLIP, PLCG1, CDR2L, APOC1, GNAT3, CCL17, CCDC13,
LRRC70, CELA1, NOTCH2NLB, TMEM156, CECR2, NIPAL4, NLRP4, CPLX3, NPFF, TAS2R3, VIP, DOCK7, ASCL3, OVOL3, CCND3, OR6C1, COL6A5, SPDYE5, NETO2, ASPA, KCNK3, SYT15, OR2L2, DDX39A, PIPOX,
FAM240A, ERICH4, MS4A14, SERPINB2, MROH5, SCUBE1, ENGASE, ADAM2, CLEC2A, DRD5, FNDC9, ZNF688, NDST4, NR5A1, PTPRC, FGF21, STX11, GOLGA8T, MAGED4, XPNPEP2, GSTT4, UQCC2, MIP, ADI1, ZNF25,
OR56A3, CSF1R, HSPB9, SMARCB1, LRIT1, TAS2R10, CIMIP2A, PAX2, MEIG1, LCN12, SPMIP5, SLITRK6, CFAP97D2, DLL4, PPP1R3G, CD28, SCN2B, GYPA, ZC3H11D, NECTIN2, FCAR, PLVAP, CLCA1, CDH1, DKK1,
CLDN5, CLEC4F, DCC, ZNF223, NDP, PCDHGB5, HDAC10
